# Dicumarol-5 mg/kg in Corn Oil-Rat-Liver-1d

Organism: Rattus norvegicus
Source: Enrichr library DrugMatrix
Set type: genes differentially expressed in rat or human cells and tissues after a compound
Resource: https://ntp.niehs.nih.gov/drugmatrix/

Up-regulated or higher (296):
Sar1b Flna Plxnc1 Adora3 Psmd3 Cdo1 Ccdc126 Map2k5 Net1 Apcs Gsta3 Nap1l4 Bet1 Nudt4 Pxmp2 Fetub Rps15 Cth Crem Ibsp Tacr1 Serpina10 Irf2bpl Mrpl16 C1qbp
Immt Tmed7 Cyp4f6 Apoa5 Fbp1 Slc16a1 Calm3 Katnbl1 Mgat3 Tgoln2 Smad5 Hacl1 Gsta2 Glod5 Npc2 Rps10 Nrep Slc25a3 Dhrs3 Mrps7 Serpina3m Cycs Sdf4 Nit1 Asgr2
Med1 Hmga2 Lrba Amacr Aldh3a2 Tmed9 Eci3 Cyp2f4 Sert1 Plbd2 Nipsnap3a C9 LOC685548 Papss1 Diaph1 Asic3 Abcc6 Gck Isca2 Zfhx4 Fh Cebpa Hsd17b10 Sub1 Ninj1
Cope Alad Sec11a Ssr2 Tspan12 Gnpnat1 Tsen15 Selenoi Ei24 Sdhb Mbl1 Galnt11 Acsl1 Dnase1l3 Shmt2 Nr1h3 Bkgd Eif2s1 Serpini2 Sult1e1 Eif4a1 Tubb4b Dram2 Ccl6 Ldhal1
C1qc Os9 Fem1b Ppa1 Sdhd Srsf11 Adh1c Snw1 Tpt1 Tagln2 Esd C10h5orf15 Gstt3 Fabp1 Gdi2 Serpina3n Rbm8a Cept1 Copb2 Vkorc1 Banf1 Cyp2c22 Itm2c Nrbp2 Znrf1
Fmo3 Asxl1 Vps29 Fgb Lypla1 Dpyd Ecd Fabp7 Nsdhl Abcb11 Insig2 Unc5a Cd302 Aox1 Avpr1a Dnaja2 Wdr11 Rps17 Sptbn1 Ddx27 F5 Sigmar1 Myh9 Pld2 Rnf128
Sult2a1 Vtn Cbs Cpb2 Nlgn2 Akr1a1 Gldc Igfbp2 Kdelr2 Qprt Psma2 Spc24 Pts Prdx4 Hmgn3 Isyna1 Adra1b Slc22a18 Mcrip2 Ndufa5 Ceacam1 Psma5 Acta2 Nptxr Dstn
Spcs3 Rai14 Pklr Cse1l Maob Canx Ankrd46 Kmt2b Prodh2 Dnajc3 RGD1565889 Araf Atp5mc1 Aifm1 Acly Hrg Atp5mc3 Masp1 Fbxw5 Apoa1 Eef2 Chka Prp2 Faap24 RGD1565157
Fgf9 Tuba1b Tars1 Rbp1 Manf Sae1 Uqcrh Gfm1 Uqcrc2 Cdc50a Apoe Tmed2 Adprs Bsg Azgp1 Serpind1 Lrp11 Nnt Capn15 Phb2 Aadac Rps3a Gnmt Pck1 Ghdc
Cdh1 Rab11a Ppif Rps20 Adi1 Cyp3a18 Gbe1 Popdc2 Ftcd Tfrc Samm50 Rarres2 Zfand6 Sult1a1 Carhsp1 Calm2 Slc22a7 SULT1C1 Clp1 C9orf72 Rnf19a Nr3c1 Ethe1 Cxcl12 Ldha
Ube2b RGD1561181 Tmem150a Tnfrsf9 Itpa Cisd1 Comt Nme2 Dapk1 Cox5a LOC120101643 Rab38 Rps11 Ammecr1l Rmnd5a Mrps5 Hnrnpm Rpl39 Sec23b Mdh2 F10 Pkd2 Upb1 Apoc1 Col4a1
Csrp1 Vegfa Fzd5 Rdh11 Pgam1 Erlin1 Sparc Emc2 Ugp2 Irak1 Lrp1 Hhex Ndufs7 Tmem53 C5l1 Marchf6 Cmpk1 Gcgr Sumo3 Stac3 Urah

Down-regulated or lower (304):
Abat, Abcb6, Abcc2, Abtb2, Acaa1b, Acaa2, Acadm, Acadvl, Acox1, Acox2, Acp6, Acsl4, Acss2, Adtrp, Ahcy, Akap4, Akr1c14, Akr1c3, Akr1d1, Akr7a3, Alb, Amfr, Anpep, Ap2m1, Apoa2,
Arl6ip5, As3mt, Asgr1, Tat, Atp1b1, Atp5f1a, Atp5f1d, Atp5mc2, Baat, Babam2, Bcap31, Bcas2, Bola1, Btg2, C4bpa, C5h1orf50, Ca3, Ccs, Cd1d1, Cd63, Cd74, Cdc42, Ceacam9, Cert1, Ces1c,
CES5, Cfi, Chmp5, Chst10, Churc1, Clcn1, Clk4, Clu, Cops4, Cops6, Copz1, Coq9, Cox7b, Cp, Cpq, Cpt1a, Creg1, Csad, Cyb5a, Cyp17a1, Cyp1a2, Cyp2a2, Cyp2c11, Cyp2c6, Cyp2e1,
Cyp3a23-3a1, Cyp7a1, Dctn5, Ddx50, Decr1, Depp1, Dgat2, Dhtkd1, Dnpep, Dpys, Dusp2, Ebp, Echdc2, Echs1, Eef1b2, Egfr, Ehhadh, Emc3, Enpp2, Ephx1, Ephx2, Etfb, Fads1, Fahd1, Fahd2a,
Fcgrt, Fth1, Furin, G0s2, G6pc1, Gabarap, Gc, Gclm, Gdf15, Gjb1, Gjd2, Gk, Glul, Gmppa, Gnb1, Gpha2, Gstm1, Guk1, Haao, Hadh, Hal, Hand1, Hddc3, Hebp1, Herpud1,
Hp, Hpn, Hsd17b2, HSD3B, Hsd3b7, Hspa8, Hspe1, Iah1, Icam1, Id2, Id3, Idi1, Inmt, Inpp5b, Ipo7, Itih4, Jade1, Jtb, Kcna2, Kctd6, Klf15, Lactb2, Lage3, Lamtor4, Lcat,
Lgals8, LOC302085, LOC312678, Lss, Ltap1, Lyplal1, Macrod1, Magt1, Map2k1, Mat1a, Mgst1, Mpc1, Mrfap1, Mrpl41, Mrpl43, Mrps16, Mrps23, Mrps31, Mrps35, Msmo1, Mtarc1, Mtarc2, Myd88, Myo9a, Napa,
Naxd, Ndufa3, Ndufaf8, Ndufb7, Ndufb8, Nedd8, Nfe2l2, Nit2, Nme3, Nop9, Nr0b2, Nt5e, Nupr1, Oaf, Osgin1, P4hb, Pabir1, Pah, Park7, Pdia3, Pecr, Pgap6, Pgcka1, Pgrmc1, Pitpnb,
Plg, Plk2, Plpp3, Pmvk, Polr2i, Pon1, Ppcs, Ppp1cc, Ppp1r3c, Prkd3, Prph, Prpsap2, Psmc1, Psmc2, Psmd6, Psme1, Psme4, Psmg1, Pttg1ip, Pxmp4, Rab11b, Rab6a, Rack1, Ran, Rbbp7,
Rbm39, Retsat, RGD1564906, Rin2, Rita1, Rnase4, Rnf130, Rpl10, Rpl10a, Rpl12, Rpl23, Rpl32, Rpl6, Rps6, Rrbp1, Rrp7a, RT1-Da, S100b, Sc5d, Sccpdh, Sdf2l1, Sds, Secisbp2l, Selenbp1, Selenop,
Sephs2, Serf2, Serpina3c, Serping1, Slc10a1, Slc17a5, Slc25a10, Slc25a25, Slc27a2, Slc37a4, Slc38a3, Slc8a2, Slk, Slpi, Snrnp25, Snx27, Sod1, Sorbs1, Spp2, St3gal6, Tbca, Tcp1, Timm13, Timm8a1, Tmem14c,
Tmem176a, Tmem205, Tmem254, Tram1, Trappc6a, Tsc22d1, Tsku, Tst, Ttn, Txn1, Txndc15, Tyrobp, Uba2, Ube2g1, Ubl4a, Ugt2b15, Use1, Uxt, Vdac3, Vps51, Washc3, Wbp11, Wbp1l, Wbp2, Wdr83os,
Wfdc2, Zc3h15-ps3, Zfp36l1, Zfp410
